CPC010 PC3 24H-BRD-A54632525-10.0
Homo sapiens, Enrichr library LINCS L1000 Chem Pert

Set type: genes differentially expressed after treatment with a drug or compound
Resource: https://clue.io/

Up-regulated or higher (39):
- ACTG1 (actin gamma 1)
- ACTL7A (actin like 7A)
- ADAMTS7 (ADAM metallopeptidase with thrombospondin type 1 motif 7)
- ADD3 (adducin 3)
- AKT1 (AKT serine/threonine kinase 1)
- ALDH18A1 (aldehyde dehydrogenase 18 family member A1)
- ALDH3A2 (aldehyde dehydrogenase 3 family member A2)
- ASMTL (acetylserotonin O-methyltransferase like)
- ATF5 (activating transcription factor 5)
- C2CD5 (C2 calcium dependent domain containing 5)
- C5 (complement C5)
- CACNG5 (calcium voltage-gated channel auxiliary subunit gamma 5)
- CASKIN2 (CASK interacting protein 2)
- CCR9 (C-C motif chemokine receptor 9)
- CDKN2D (cyclin dependent kinase inhibitor 2D)
- CEP72 (centrosomal protein 72)
- CEP76 (centrosomal protein 76)
- COX7C (cytochrome c oxidase subunit 7C)
- CPA2 (carboxypeptidase A2)
- CPD (carboxypeptidase D)
- CRY2 (cryptochrome circadian regulator 2)
- CTRB2 (chymotrypsinogen B2)
- EFCAB11 (EF-hand calcium binding domain 11)
- EIF1AX (eukaryotic translation initiation factor 1A X-linked)
- EPAS1 (endothelial PAS domain protein 1)
- FAM234B (family with sequence similarity 234 member B)
- HSD17B11 (hydroxysteroid 17-beta dehydrogenase 11)
- IPO7 (importin 7)
- ITGA2B (integrin subunit alpha 2b)
- JPT2 (Jupiter microtubule associated homolog 2)
- NALF2 (NALCN channel auxiliary factor 2)
- PLCE1 (phospholipase C epsilon 1)
- PWP1 (PWP1 homolog, endonuclein)
- SIGLEC8 (sialic acid binding Ig like lectin 8)
- SPICE1 (spindle and centriole associated protein 1)
- ST7 (suppression of tumorigenicity 7)
- TM2D3 (TM2 domain containing 3)
- UBE2C (ubiquitin conjugating enzyme E2 C)
- YRDC (yrdC N6-threonylcarbamoyltransferase domain containing)

Down-regulated or lower (11):
ARFRP1, ATG4B, BABAM2, CCND3, CLDN11, CLINT1, GMIP, GNAS, OXCT1, PSME2, STAT5B
